Set: ETC-206_CHP-212
Species: Homo sapiens
Database: Harmonizome dataset Tahoe Therapeutics Tahoe 100M Perturbation Atlas
Description: ETC-206 perturbation in CHP-212 cell line (Tahoe Therapeutics)
Set type: drug perturbation
Association: gene-drug perturbation associations by differential expression of gene following drug perturbation
Measurement: gene expression by RNA-seq

Increased expression (100):
- DDX1 (DEAD-box helicase 1)
- HSP90AB1 (heat shock protein 90 alpha family class B member 1)
- MYCN (MYCN proto-oncogene, bHLH transcription factor)
- HSP90AA1 (heat shock protein 90 alpha family class A member 1)
- TOP2A (DNA topoisomerase II alpha)
- PTMA (prothymosin alpha)
- ACTG1 (actin gamma 1)
- PCBP2 (poly(rC) binding protein 2)
- APP (amyloid beta precursor protein)
- VIM (vimentin)
- CENPF (centromere protein F)
- TBX2 (T-box transcription factor 2)
- NPM1 (nucleophosmin 1)
- TIPARP (TCDD inducible poly(ADP-ribose) polymerase)
- POTEF (POTE ankyrin domain family member F)
- BNIP3 (BCL2 interacting protein 3)
- RPL3 (ribosomal protein L3)
- PTEN (phosphatase and tensin homolog)
- DNAJC5 (DnaJ heat shock protein family (Hsp40) member C5)
- ZSWIM6 (zinc finger SWIM-type containing 6)
- SET (SET nuclear proto-oncogene)
- PRRC2C (proline rich coiled-coil 2C)
- UCHL1 (ubiquitin C-terminal hydrolase L1)
- EIF4A1 (eukaryotic translation initiation factor 4A1)
- LOC102724023 (glutamine amidotransferase class 1 domain containing 3B)
- ARHGAP9 (Rho GTPase activating protein 9)
- NAP1L1 (nucleosome assembly protein 1 like 1)
- ENO1 (enolase 1)
- SCG2 (secretogranin II)
- HMGB2 (high mobility group box 2)
- EEF2 (eukaryotic translation elongation factor 2)
- HNRNPA1 (heterogeneous nuclear ribonucleoprotein A1)
- PCM1 (pericentriolar material 1)
- TLE4 (TLE family member 4, transcriptional corepressor)
- MMP2 (matrix metallopeptidase 2)
- FXR1 (FMR1 autosomal homolog 1)
- MKI67 (marker of proliferation Ki-67)
- RPS3 (ribosomal protein S3)
- B2M (beta-2-microglobulin)
- EIF1 (eukaryotic translation initiation factor 1)
- COL4A1 (collagen type IV alpha 1 chain)
- NUCKS1 (nuclear casein kinase and cyclin dependent kinase substrate 1)
- PITPNC1 (phosphatidylinositol transfer protein cytoplasmic 1)
- RPL23 (ribosomal protein L23)
- RACK1 (receptor for activated C kinase 1)
- RUNX1 (RUNX family transcription factor 1)
- STC1 (stanniocalcin 1)
- EYA1 (EYA transcriptional coactivator and phosphatase 1)
- HSPA8 (heat shock protein family A (Hsp70) member 8)
- DDX24 (DEAD-box helicase 24)
- TLN1 (talin 1)
- ATP2B1 (ATPase plasma membrane Ca2+ transporting 1)
- HILPDA (hypoxia inducible lipid droplet associated)
- NEK1 (NIMA related kinase 1)
- PELO (pelota mRNA surveillance and ribosome rescue factor)
- ADAR (adenosine deaminase RNA specific)
- ZNF146 (zinc finger protein 146)
- RPS4Y1 (ribosomal protein S4 Y-linked 1)
- SPARC (secreted protein acidic and cysteine rich)
- PLPP1 (phospholipid phosphatase 1)
- CBX3 (chromobox 3)
- MED13L (mediator complex subunit 13L)
- CCNL1 (cyclin L1)
- RAB30 (RAB30, member RAS oncogene family)
- HIVEP2 (HIVEP zinc finger 2)
- ZMIZ1 (zinc finger MIZ-type containing 1)
- ZBTB18 (zinc finger and BTB domain containing 18)
- CCNY (cyclin Y)
- YBX1 (Y-box binding protein 1)
- RPL7 (ribosomal protein L7)
- RPS4X (ribosomal protein S4 X-linked)
- PDE3A (phosphodiesterase 3A)
- TRA2B (transformer 2 beta homolog)
- WNT5A (Wnt family member 5A)
- GREM2 (gremlin 2, DAN family BMP antagonist)
- BRD2 (bromodomain containing 2)
- HSPD1 (heat shock protein family D (Hsp60) member 1)
- MATR3 (matrin 3)
- DHX40 (DEAH-box helicase 40)
- CSDE1 (cold shock domain containing E1)
- ARL6IP1 (ARL6 interacting reticulophagy regulator 1)
- GOLGA4 (golgin A4)
- NFE2L2 (NFE2 like bZIP transcription factor 2)
- SNAP25 (synaptosome associated protein 25)
- EEF1G (eukaryotic translation elongation factor 1 gamma)
- RNASEH2A (ribonuclease H2 subunit A)
- DGKH (diacylglycerol kinase eta)
- CKAP5 (cytoskeleton associated protein 5)
- TAF7 (TATA-box binding protein associated factor 7)
- POLR2B (RNA polymerase II subunit B)
- EIF2AK2 (eukaryotic translation initiation factor 2 alpha kinase 2)
- HAS2 (hyaluronan synthase 2)
- SCARB2 (scavenger receptor class B member 2)
- RGS5 (regulator of G protein signaling 5)
- ZNF331 (zinc finger protein 331)
- ANKRD12 (ankyrin repeat domain 12)
- ACTN1 (actinin alpha 1)
- CDPF1 (cysteine rich DPF motif domain containing 1)
- SGIP1 (SH3GL interacting endocytic adaptor 1)
- SMG7 (SMG7 nonsense mediated mRNA decay factor)

Decreased expression (100):
- IGF2 (insulin like growth factor 2)
- LSAMP (limbic system associated membrane protein)
- NRG1 (neuregulin 1)
- PTPRD (protein tyrosine phosphatase receptor type D)
- NALF1 (NALCN channel auxiliary factor 1)
- PRKCA (protein kinase C alpha)
- THSD4 (thrombospondin type 1 domain containing 4)
- MBD5 (methyl-CpG binding domain protein 5)
- HSP90B1 (heat shock protein 90 beta family member 1)
- GAPDH (glyceraldehyde-3-phosphate dehydrogenase)
- RBMS3 (RNA binding motif single stranded interacting protein 3)
- NREP (neuronal regeneration related protein)
- HSPA5 (heat shock protein family A (Hsp70) member 5)
- EGR1 (early growth response 1)
- RAD51B (RAD51 paralog B)
- TPT1 (tumor protein, translationally-controlled 1)
- ZBTB20 (zinc finger and BTB domain containing 20)
- FNDC3B (fibronectin type III domain containing 3B)
- EXT1 (exostosin glycosyltransferase 1)
- ZNF804A (zinc finger protein 804A)
- GULP1 (GULP PTB domain containing engulfment adaptor 1)
- BCAS3 (BCAS3 microtubule associated cell migration factor)
- GPC5 (glypican 5)
- CUX1 (cut like homeobox 1)
- RPTOR (regulatory associated protein of MTOR complex 1)
- FMN1 (formin 1)
- PTPRM (protein tyrosine phosphatase receptor type M)
- BMPR2 (bone morphogenetic protein receptor type 2)
- BPTF (bromodomain PHD finger transcription factor)
- NCAM2 (neural cell adhesion molecule 2)
- RPL38 (ribosomal protein L38)
- ROBO2 (roundabout guidance receptor 2)
- COL1A1 (collagen type I alpha 1 chain)
- RPL35A (ribosomal protein L35a)
- IGFBP3 (insulin like growth factor binding protein 3)
- FRMD4A (FERM domain containing 4A)
- GBE1 (1,4-alpha-glucan branching enzyme 1)
- CPED1 (cadherin like and PC-esterase domain containing 1)
- SMYD3 (SET and MYND domain containing 3)
- DPH6 (diphthamine biosynthesis 6)
- MSI2 (musashi RNA binding protein 2)
- DLC1 (DLC1 Rho GTPase activating protein)
- STAT3 (signal transducer and activator of transcription 3)
- MEIS2 (Meis homeobox 2)
- TCF12 (transcription factor 12)
- COL4A5 (collagen type IV alpha 5 chain)
- RPS24 (ribosomal protein S24)
- CACNA2D1 (calcium voltage-gated channel auxiliary subunit alpha2delta 1)
- LINGO2 (leucine rich repeat and Ig domain containing 2)
- AUTS2 (activator of transcription and developmental regulator AUTS2)
- MAPK10 (mitogen-activated protein kinase 10)
- MED13 (mediator complex subunit 13)
- FHIT (fragile histidine triad diadenosine triphosphatase)
- NDRG1 (N-myc downstream regulated 1)
- DDX17 (DEAD-box helicase 17)
- PARD3 (par-3 family cell polarity regulator)
- LPP (LIM domain containing preferred translocation partner in lipoma)
- UBR5 (ubiquitin protein ligase E3 component n-recognin 5)
- AKT3 (AKT serine/threonine kinase 3)
- DNAH14 (dynein axonemal heavy chain 14)
- MTHFD1L (methylenetetrahydrofolate dehydrogenase (NADP+ dependent) 1 like)
- VCL (vinculin)
- LRP1B (LDL receptor related protein 1B)
- TANC2 (tetratricopeptide repeat, ankyrin repeat and coiled-coil containing 2)
- HNRNPA2B1 (heterogeneous nuclear ribonucleoprotein A2/B1)
- SYT1 (synaptotagmin 1)
- DLG1 (discs large MAGUK scaffold protein 1)
- RPS8 (ribosomal protein S8)
- FNDC3A (fibronectin type III domain containing 3A)
- SLC39A11 (solute carrier family 39 member 11)
- TBL1X (transducin beta like 1 X-linked)
- CADM1 (cell adhesion molecule 1)
- KDM4C (lysine demethylase 4C)
- RPLP1 (ribosomal protein lateral stalk subunit P1)
- IGFBP5 (insulin like growth factor binding protein 5)
- CDK12 (cyclin dependent kinase 12)
- CEP350 (centrosomal protein 350)
- TIMP2 (TIMP metallopeptidase inhibitor 2)
- ANKRD17 (ankyrin repeat domain 17)
- CNTN4 (contactin 4)
- KCNMA1 (potassium calcium-activated channel subfamily M alpha 1)
- TNRC6B (trinucleotide repeat containing adaptor 6B)
- KMT2C (lysine methyltransferase 2C)
- RPL34 (ribosomal protein L34)
- MAML2 (mastermind like transcriptional coactivator 2)
- IL1RAPL1 (interleukin 1 receptor accessory protein like 1)
- IER3 (immediate early response 3)
- RPS6KC1 (ribosomal protein S6 kinase C1)
- SP100 (SP100 nuclear body protein)
- CDH13 (cadherin 13)
- CEMIP (cell migration inducing hyaluronidase 1)
- KCTD16 (potassium channel tetramerization domain containing 16)
- PTPRE (protein tyrosine phosphatase receptor type E)
- RAB1A (RAB1A, member RAS oncogene family)
- LRRFIP1 (LRR binding FLII interacting protein 1)
- MNAT1 (MNAT1 component of CDK activating kinase)
- COMMD10 (COMM domain containing 10)
- PTK2 (protein tyrosine kinase 2)
- HELZ (helicase with zinc finger)
- AOPEP (aminopeptidase O (putative))
